Organism: Homo sapiens
Source: Harmonizome dataset NIBR DRUG-seq U2OS MoA Box Gene Expression Profiles
Set type: drug perturbation
Association: gene-drug perturbation associations by differential expression of gene following drug perturbation
Measurement: gene expression by RNA-seq

Increased expression (19):
LGALS1 S100A6 TIMP1 RPL18 SCD FADS2 KRT17 MVD RABAC1 C12orf57 DHCR7 FDPS DDIT4 MFAP2 FASN LAMTOR4 RPS3 RPS5 RPS27

Decreased expression (47):
- CCDC85C (coiled-coil domain containing 85C)
- BYSL (bystin like)
- AP3M1 (adaptor related protein complex 3 subunit mu 1)
- PRDX3 (peroxiredoxin 3)
- ERH (ERH mRNA splicing and mitosis factor)
- ACTG1 (actin gamma 1)
- HNRNPC (heterogeneous nuclear ribonucleoprotein C)
- RAN (RAN, member RAS oncogene family)
- CIAO2A (cytosolic iron-sulfur assembly component 2A)
- WBP11 (WW domain binding protein 11)
- PPP3CA (protein phosphatase 3 catalytic subunit alpha)
- COL6A1 (collagen type VI alpha 1 chain)
- AP1G1 (adaptor related protein complex 1 subunit gamma 1)
- NOLC1 (nucleolar and coiled-body phosphoprotein 1)
- EIF4G2 (eukaryotic translation initiation factor 4 gamma 2)
- RPS20 (ribosomal protein S20)
- POLR1A (RNA polymerase I subunit A)
- GORASP2 (golgi reassembly stacking protein 2)
- CENPV (centromere protein V)
- CNIH1 (cornichon family member 1)
- NOL12 (nucleolar protein 12)
- NUDT15 (nudix hydrolase 15)
- MIS18A (MIS18 kinetochore protein A)
- CCNG1 (cyclin G1)
- MARK3 (microtubule affinity regulating kinase 3)
- GNPAT (glyceronephosphate O-acyltransferase)
- TATDN2 (TatD DNase domain containing 2)
- RRM2 (ribonucleotide reductase regulatory subunit M2)
- TMC6 (transmembrane channel like 6)
- LUC7L3 (LUC7 like 3 pre-mRNA splicing factor)
- RASL10B (RAS like family 10 member B)
- CCT6A (chaperonin containing TCP1 subunit 6A)
- CBY1 (chibby 1, beta catenin antagonist)
- COTL1 (coactosin like F-actin binding protein 1)
- RBM14-RBM4 (RBM14-RBM4 readthrough)
- CAMTA1 (calmodulin binding transcription activator 1)
- POTEF (POTE ankyrin domain family member F)
- DNAJB11 (DnaJ heat shock protein family (Hsp40) member B11)
- PHF20 (PHD finger protein 20)
- GNPNAT1 (glucosamine-phosphate N-acetyltransferase 1)
- REXO2 (RNA exonuclease 2)
- TOLLIP (toll interacting protein)
- GYS1 (glycogen synthase 1)
- RCAN2 (regulator of calcineurin 2)
- KAT8 (lysine acetyltransferase 8)
- PUM1 (pumilio RNA binding family member 1)
- ATXN7L3B (ataxin 7 like 3B)

Gene list: AB-17-WP43_10uM
Dose=10uM, Loperamide, mu-Opioid Agonists targeting OPRM1 (Novartis, 3955)
Link: https://pubchem.ncbi.nlm.nih.gov/compound/3955
